# PAC-1

Organism: Homo sapiens
Source: Enrichr library LINCS L1000 Chem Pert Consensus Sigs
Set type: genes differentially expressed after treatment with a drug or compound
Resource: https://maayanlab.cloud/sigcom-lincs/#/Download

Up-regulated or higher (248):
ABCA2, ABCC1, ACKR3, ADM, ADORA2B, AK4, ALDOA, ALDOC, ALOX5AP, ANG, ANGPTL4, ANKZF1, APOD, ATF3, ATP9A, AUTS2, BCL2A1, BCL2L2, BEND5, BHLHE40, BLCAP, BNIP3, BNIP3L, BST2, BTG2,
CA12, CA2, CA9, CADM1, CCNB1IP1, CCNG2, CD55, CD69, CD9, CDK18, CDKN1A, CHSY1, CKB, COL11A1, COL4A5, COXFA4L2, CRIP1, CSNK1E, CTSE, CXADR, CXCL8, CYFIP2, DDIT4, DDX41, DEGS1,
DENND5A, DEPP1, DHX40, DIO2, DMD, DNAJB2, DPYSL4, DTX4, DUOX2, DUSP3, EFNA3, EGLN1, EGLN3, EIF1AY, EIF2AK3, ENO1, ENO2, ERO1A, F3, FAM13A, FAM162A, FCGBP, FEZ1, FGFR3, FKBP1B,
FKBP9, FLG, FOXN3, FSCN1, GBE1, GJA1, GLRX, GOLGA8A, GPC4, GPI, GPRC5A, GRAMD2B, GSDME, GSTM3, GSTP1, GYS1, HEPH, HILPDA, HK1, HK2, HLA-B, HPRT1, IER3, IFITM1, IGFBP2,
IGFBP3, INAVA, INSIG2, ISG20, ITPR3, JMJD6, JUN, JUNB, KCNJ2, KDM3A, KLF10, KLF6, LAMB3, LAMC2, LBH, LGALS8, LITAF, LOX, LOXL2, LRP4, MAFF, MAP2K1, MET, MMP12, MOAP1,
MPI, MSX1, MT1M, MT3, MXI1, MYO1E, NARF, NCKIPSD, NDRG1, NEDD9, NFIL3, NOL3, NRN1, NUP58, NXN, ORAI3, OSBPL10, OXSR1, OXTR, P4HA1, P4HA2, P4HB, PAM, PDGFA, PDK1,
PDK3, PDLIM4, PFKFB3, PFKFB4, PFKL, PFKP, PFN2, PGAM1, PGK1, PGM1, PIEZO2, PIM1, PKM, PLAGL1, PLAUR, PLEKHA1, PLIN2, PLOD1, PLOD2, PNMA2, POLR1D, PPFIA4, PPME1, PPP1R13L, PPP1R3C,
PPP2R5B, PRKCZ, PRR7, PTGS2, PYGL, RAB20, RAB40B, RALGDS, RASSF2, RBM3, RBPJ, RHOB, RIOK3, RLF, RNASET2, RNMT, RORA, RPS4Y1, SAMD4A, SAP30, SCGB2A1, SCNN1A, SDC2, SDC4, SEC61G,
SELENOW, SEMA3C, SERTAD2, SESN1, SFXN3, SIK1, SINHCAF, SLC16A1, SLC16A3, SLC25A36, SLC25A4, SLC2A1, SLC2A3, SLC39A14, SLC6A8, SLCO4A1, SMYD2, SNX10, SPAG4, SPRY1, STC1, STC2, TFEB, TFF3, TFRC,
TGFA, TGFBI, TMEM45A, TNFRSF10B, TNIP1, TOX3, TPD52, TRAF5, TSKU, TXNIP, TYMS, VEGFA, VEGFB, VGLL4, VKORC1, VLDLR, VOPP1, WDR45B, WSB1, YEATS2, ZMYM2, ZNF395, ZNF654

Down-regulated or lower (243):
PABPC4, HLA-DQA1, DNAJA1, GEMIN6, ALDOB, AKR1C2, AQP3, CACYBP, NEK2, AZGP1, TPSAB1, HSPA1A, NSDHL, INSIG1, ASXL2, HMGB3, PSMD6, TACSTD2, SLIT2, OGN, CHRDL1, THBS1, AHR, SPON1, RUVBL2,
TPK1, CALCRL, SLC7A7, ANPEP, LEF1, TACC3, CDCA8, MTIF2, FGG, NCAPG, HMMR, CLDN10, RAD9A, CKS2, TRHDE, BAMBI, MRPS10, PDZK1IP1, TPX2, DKK1, CLGN, FDPS, CCNB2, CENPF, CETN2,
SERPINB2, TECR, CPA3, TRPS1, CHODL, CYP51A1, BZW2, DEPDC1, CYP1B1, ACSL3, NRP1, DHX29, NR2F1, CEP55, TIPARP, KIF23, ZNF165, CDCA3, CD302, MGP, KCTD12, ACAT2, DHCR7, TTK, CXCL13,
EIF5, PNMA1, NDC80, SUPV3L1, NPL, ANXA1, RHCG, SPA17, CLU, PVALB, C1QBP, HOXC6, CDC20, ARHGAP29, FRZB, AURKA, GABRP, TROAP, TRIM14, HSPA6, NHERF1, DBF4, C7, TFPI2, CCNF,
CCL2, SQLE, LAMA2, DHCR24, ISOC2, SERPINA5, DDX39A, KIF18B, PTTG1, GRB14, FBLN5, HSPD1, SFRP4, MKKS, PLAAT4, TPSB2, CCNA2, CENPA, COL14A1, TAF9B, HMGCR, BUB1, NNMT, RPP38, RRS1,
SPAG5, HMGB2, BAG3, MPO, UBE2C, KIF14, DLGAP5, KRT19, NCBP1, MSMO1, CDKN3, SLC7A11, EIF3J, RUVBL1, ADH1B, SDF2L1, CRELD2, TEX10, PHLDA1, TARP, PEG3, IGF1, TDO2, RGS5, DNAJB1,
SERPINA3, HMGCS1, CFB, IDH1, NOTCH2, GRWD1, PLK2, KIF20A, GUCY1A1, PBK, BAG2, LBR, ALDH1A3, CENPE, IGFBP4, TFPI, TEFM, CXCL12, PSRC1, EPHX1, KPNA2, PLK1, ADGRG6, TLR5, TRIB3,
LTF, ADA2, PSAT1, MPHOSPH6, SPTAN1, OSBPL11, IDI1, LCN2, SCML1, LBP, VTCN1, HSPH1, PNO1, GGCX, NPY1R, AIFM1, MAFB, KRT13, CCT2, KIF4A, IFT57, NR2F2, OIP5, PITX1, ERG28,
PTPN13, MS4A4A, TEX30, CDC25C, AIMP2, PENK, DACH1, BRD8, BCCIP, S100A8, ODC1, NOP56, ROBO1, ORC5, CDC25B, CSF1R, PAK1IP1, PRKAR2B, TAC1, S100A9, CXCL1, PTGER2, OSR2, HMOX1, MRPL3,
THBD, CAPN2, TOP2A, ELOVL6, ENPEP, FDFT1, ARMCX1, BBOX1, CCNB1, GOT1, RXYLT1, UBE2S, HSPA4, NOLC1, PRC1, ME1, LDB2, ASPM
